Perturbed factor: Pcgf6 (DataSet_11_280)
Species: Mus musculus
Database: KnockTF
Method: differential expression after knockdown or knockout of a transcription factor or cofactor; direction is not given

Most changed genes, in the source's order (500):
Xlr4c, Mael, Klk1b22, Slc25a31, Xlr4b, Gh, Pom121l2, C330024D21Rik, Xlr4a, Vmn1r90, C230024C17Rik, Gm10440, Ccer1, Cpvl, Tcp10a, Glb1l3, Xlr3c, Pramel3d, Ubqln3, Syce1, Taf7l, A1bg, Golt1a, Gm525, Serpina3f,
Slc28a2, Gm12409, Csl, Trim30b, Gm15104, Efcab8, Cimip4, Capza3, Mir194-1, Glrp1, Gpihbp1, Ceacam-ps1, Pla2g4d, F830016B08Rik, Tex101, Or51f23b, C430002N11Rik, Fcnb, Ucn2, Zswim2, Them5, Krt7, Slc22a14, Or8b56, A930018P22Rik,
Dnmt3l, Cpa5, F930015N05Rik, 1700074H08Rik, Gsdmc, Gpr132, Slc34a2, Ces2b, Nr0b1, Trim40, Capn8, Zp1, Vmn1r206, Tlx1, 4930563E18Rik, Serpinb11, 1810019D21Rik, 4930453L07Rik, Treml4, Dnm3os, 2310016D03Rik, Muc2, Ly6k, Trim50, Defb19,
Reg3b, Adm2, Cylc2, Misfa, Ccl21e, Gapt, Acsm4, 4932412D23Rik, 4921539E11Rik, Meiob, 4933416I08Rik, Actc1dt, 4921508D12Rik, Rab19, Klk1b27, Gm4598, 1810007C17Rik, Kcnj15, Vnn3, E130304I02Rik, 5830416I19Rik, Mc2r, Mir1932, Ddx4, Gpat2,
Gm14434, Apoa4, Spaca1, Trim38, Lipm, Apol7b, Nps, Tmem217, Asb17, Lbx2, Henmt1, Dsg1b, Or2y1f, Wfdc10, Hsf2bp, Obp2b, Mir3104, Wbp2nl, Ube2d2b, Msh4, Or51t4, Krt40, Mir1946b, 9130008F23Rik, Pdha2,
Spaca3, 3100003L05Rik, Actrt2, 4930544G11Rik, Ovol1, Lyz1, Tbc1d21, Scgb1b30, Or2b11, Mir7b, Rbm46, Olig3, Snord23, Agtr1b, Acot10, Ces1b, 4930509E16Rik, Gzma, Cxcl13, Trim30e-ps1, Mboat4, Iqcj, Smco1, Nme8, Cd209b,
Omp, Fam124b, S100a3, S100a5, 2310065F04Rik, Rpl34-ps1, Slco1a1, 1700123K08Rik, Myoz1, Or7e178, Gja8, Tfpi2, Mplkipl1, Prdx6b, 4933417O13Rik, Igf2bp1, Cabs1, 1700034J05Rik, 4930467K11Rik, Eif3j2, Gm21057, Alox15, Fshb, Foxi1, Snora62,
Gm4792, Dlgap5, Klrb1a, 5730435O14Rik, Mir370, Mir1192, Plac8l1, Actbl2, Capn11, Or5af1, Mir376c, 4931429P17Rik, Rfx8, Slc2a2, Erp27, 4933400F21Rik, Or2w3b, BC049762, Fndc3c1, Rubie, Xlr3b, Cyp2b10, Trim6, Mir666, Mir667,
Cxcr2, Phlda2, Hoxd4, Fgf21, 8430423G03Rik, 1700069L16Rik, 4930483J18Rik, Gypa, Gm6498, Gm20757, Mir344f, Cyp2a5, Cyp3a41b, Serpina6, D1Pas1, Abcg5, Pabpc2, Tuba3b, Bpi, 4930407I10Rik, Akr1d1, Orm1, 1700049L16Rik, 1700003P14Rik, Pou5f2,
Mir350, Dppa2, BB014433, Nlrp12, Prkag3, Clec4e, 4930444M15Rik, 4933400C23Rik, Gm16548, 5430437J10Rik, Gpr171, Sct, Mir31, Hoxa7, Mos, 2310039L15Rik, Il21, Trem3, 2310043L19Rik, Sult3a1, Gm10825, Colec10, 1700066O22Rik, Snord11, Or2k2,
Slc15a1, Adh4, Timd2, Mir411, Accsl, Mettl21c, Gstt4, Or2r3, Sftpc, Or10q3, Serpina3i, Ttc39d, Cd5, Pcdhb1, Bpifa1, H2-Eb2, Dmrt3, 6030468B19Rik, Or5au1, Hoxd3, Lrrc69, Klk7, B430010I23Rik, 6430710C18Rik, Or10h1,
F10, Ccdc178, Zfp951, Or6z3, Sox15, Snord35a, 2010010A06Rik, Xlr3a, Slc34a1, Fetub, Myl3, Klf17, Spink4, Tubb1, Txk, Sprr1a, Sh2d1a, Rnf133, Rsph6a, 4933440M02Rik, Prf1, Ercc6l, Mug2, Uts2, Spink13,
Prm2, Ccin, Scn4a, Cyp3a25, Aqp2, Vmn1r32, Gm19557, Gm5860, Hal, Tnfrsf17, Naa11, Tmco2, Bst1, Speer4a1, C4bp, Six6, Gm5801, Klkb1, Cxcl10, Cd79b, Tex11, 1700003G18Rik, Kcnk18, Gapdh, Tdrd1,
Ms4a15, Mgst2, Patl2, Glyat, Osm, Apoc4, Phldb3, Slc10a5, Cd200r4, Hmgb1-rs17, Pilrb2, 9530027J09Rik, Dspp, Gm15987, Serpinb2, Mc1r, Gm8369, Mir758, Bglap, Ssxb5, Cyp2c39, Pdcd1lg2, Apol11b, Gdpd3, 4930558J18Rik,
Clec4n, Angpt4, Calcoco2, Kcnv2, Muc13, Gm15441, Gm6710, Ripply1, Psca, Nr2e3, B130006D01Rik, Tmprss12, Gm8439, Mir218-1, 5530401A14Rik, Ocm, Gm3020, Rp1l1, Scarna17, Or10ac1, Mirlet7a-1, 4930562F07Rik, Zp2, Pkp1, Bpifa5,
Akr1c12, Ptcra, Matn3, Cd96, Gucy2d, Fgr, Cldn9, 9030204H09Rik, Tm4sf20, Zglp1, Nppa, Tssk2, Asb12, Nox3, 1700010D01Rik, Stk31, Cldn7, Gm9961, Gm20744, Clec9a, Aipl1, Gtsf1, Gpr31b, 1700030C10Rik, 1700025N23Rik,
Zfp819, Abo, Mir1929, Ugt2b34, Bcl2l14, Mir1947, Gm11437, Gm14092, 1700019M22Rik, 1700022A21Rik, Ces2a, 1700029F12Rik, Hnf4a, Gm16938, Dpep3, Hoxa1, Spesp1, Fscb, Cyp2d9, Gm57858, Catsper1, Htr3b, Npm3-ps1, 2310005E17Rik, Gys2,
Gm5878, Cox8c, Klk13, 4930533B01Rik, 1700016G22Rik, Mup5, Fcrl6, Mir486, Anxa13, Runx3, Clec4b1, Gm7168, 1700013G24Rik, Krtap4-2, Ugt1a1, 1700080N15Rik, Mir335, Agr3, Olah, Mettl21e, Tm4sf4, Cyp2c37, F730035M05Rik, Ucp1, Cyp4a10,
Or8c9, Orm2, Epgn, Gm13315, Gm5547, Inhbc, BC147527, Orm3, Or2ab1, Gm9839, Dnajb8, Apol7e, Habp2, Ncr1, Gm20755, Tgtp1, Fam209, Blk, 4930449E01Rik, Hsd3b1, T, Zp3r, Gm6300, 9430060I03Rik, Pou2af2,
Gm17745, Ffar4, Mir3971, Galp, Stx11, Mir30b, Ace3, Klk11, Gm5105, Cnr2, Tmem95, Asb15, Gm3317, 1700019G24Rik, H2-Q6, Fam229a, Bhmt, Pou2f3, Tmem174, Or4e5, Gm1123, Mroh2b, Tbx21, 4933428C19Rik, Mir344b
